Organism: Homo sapiens
Source: Harmonizome dataset Tahoe Therapeutics Tahoe 100M Perturbation Atlas
Set type: drug perturbation
Association: gene-drug perturbation associations by differential expression of gene following drug perturbation
Measurement: gene expression by RNA-seq

Increased expression (100):
- NFAT5 (nuclear factor of activated T cells 5)
- PSD3 (pleckstrin and Sec7 domain containing 3)
- IMMP2L (inner mitochondrial membrane peptidase subunit 2)
- RAI1 (retinoic acid induced 1)
- RASSF8 (Ras association domain family member 8)
- MACF1 (microtubule actin crosslinking factor 1)
- P4HB (prolyl 4-hydroxylase subunit beta)
- TP63 (tumor protein p63)
- CANX (calnexin)
- TSC22D1 (TSC22 domain family member 1)
- DLG1 (discs large MAGUK scaffold protein 1)
- PYGL (glycogen phosphorylase L)
- ZDHHC14 (zDHHC palmitoyltransferase 14)
- GBE1 (1,4-alpha-glucan branching enzyme 1)
- RAD51B (RAD51 paralog B)
- SEMA3A (semaphorin 3A)
- ERO1A (endoplasmic reticulum oxidoreductase 1 alpha)
- STAT1 (signal transducer and activator of transcription 1)
- IL1RAPL1 (interleukin 1 receptor accessory protein like 1)
- ZC3HAV1 (zinc finger CCCH-type containing, antiviral 1)
- SLC4A7 (solute carrier family 4 member 7)
- LOXL2 (lysyl oxidase like 2)
- MINDY2 (MINDY lysine 48 deubiquitinase 2)
- HDAC9 (histone deacetylase 9)
- SLK (STE20 like kinase)
- PDE10A (phosphodiesterase 10A)
- BNIP3L (BCL2 interacting protein 3 like)
- YEATS2 (YEATS domain containing 2)
- EXOC4 (exocyst complex component 4)
- EHBP1 (EH domain binding protein 1)
- ESYT2 (extended synaptotagmin 2)
- HNRNPA2B1 (heterogeneous nuclear ribonucleoprotein A2/B1)
- EIF2AK2 (eukaryotic translation initiation factor 2 alpha kinase 2)
- DOCK11 (dedicator of cytokinesis 11)
- FTH1 (ferritin heavy chain 1)
- IGF2BP3 (insulin like growth factor 2 mRNA binding protein 3)
- TPM4 (tropomyosin 4)
- NHSL1 (NHS like 1)
- EFNA5 (ephrin A5)
- AGAP1 (ArfGAP with GTPase domain, ankyrin repeat and PH domain 1)
- PTMA (prothymosin alpha)
- NFKBIA (NFKB inhibitor alpha)
- SFTPA2 (surfactant protein A2)
- RIGI (RNA sensor RIG-I)
- RAP2B (RAP2B, member of RAS oncogene family)
- VASP (vasodilator stimulated phosphoprotein)
- RPS2 (ribosomal protein S2)
- GNPDA1 (glucosamine-6-phosphate deaminase 1)
- FBXO11 (F-box protein 11)
- UBXN4 (UBX domain protein 4)
- RPL12 (ribosomal protein L12)
- IFITM1 (interferon induced transmembrane protein 1)
- RNF213 (ring finger protein 213)
- ADAM10 (ADAM metallopeptidase domain 10)
- TTC3 (tetratricopeptide repeat domain 3)
- RABGEF1 (RAB guanine nucleotide exchange factor 1)
- BIRC6 (baculoviral IAP repeat containing 6)
- CSMD3 (CUB and Sushi multiple domains 3)
- RUNX1 (RUNX family transcription factor 1)
- CENPF (centromere protein F)
- PRKRIP1 (PRKR interacting protein 1)
- NR2F1 (nuclear receptor subfamily 2 group F member 1)
- LPP (LIM domain containing preferred translocation partner in lipoma)
- HERC4 (HECT and RLD domain containing E3 ubiquitin protein ligase 4)
- SERPINA3 (serpin family A member 3)
- NAV2 (neuron navigator 2)
- RREB1 (ras responsive element binding protein 1)
- TNS3 (tensin 3)
- KLHL24 (kelch like family member 24)
- LGALS3 (galectin 3)
- IFIT1 (interferon induced protein with tetratricopeptide repeats 1)
- WNK1 (WNK lysine deficient protein kinase 1)
- NPAS2 (neuronal PAS domain protein 2)
- DDX41 (DEAD-box helicase 41)
- PATJ (PATJ crumbs cell polarity complex component)
- MTCL1 (microtubule crosslinking factor 1)
- PIAS2 (protein inhibitor of activated STAT 2)
- PTK2 (protein tyrosine kinase 2)
- MGAT5 (alpha-1,6-mannosylglycoprotein 6-beta-N-acetylglucosaminyltransferase)
- EPHA4 (EPH receptor A4)
- CUX1 (cut like homeobox 1)
- TANC2 (tetratricopeptide repeat, ankyrin repeat and coiled-coil containing 2)
- PTPN12 (protein tyrosine phosphatase non-receptor type 12)
- ZNFX1 (zinc finger NFX1-type containing 1)
- ERBIN (erbb2 interacting protein)
- SEC24A (SEC24 homolog A, COPII component)
- GOLGA4 (golgin A4)
- SDK1 (sidekick cell adhesion molecule 1)
- KPNB1 (karyopherin subunit beta 1)
- FNDC3B (fibronectin type III domain containing 3B)
- DDX60L (DExD/H-box 60 like)
- MEF2A (myocyte enhancer factor 2A)
- MTR (5-methyltetrahydrofolate-homocysteine methyltransferase)
- SRGAP1 (SLIT-ROBO Rho GTPase activating protein 1)
- EPB41 (erythrocyte membrane protein band 4.1)
- MYOF (myoferlin)
- EEF1G (eukaryotic translation elongation factor 1 gamma)
- CD109 (CD109 molecule)
- PPIG (peptidylprolyl isomerase G)
- PMP22 (peripheral myelin protein 22)

Decreased expression (100):
VIM, HSPA5, TMSB10, GAPDH, UBC, EEF2, MT2A, NPM1, TM4SF1, AHNAK, RPS27A, CD44, JUN, HSP90B1, HSP90AA1, TXNRD1, MT1X, ACTG1, EZR, EREG, EIF4A1, LOC112694756, HSP90AB1, ERRFI1, ENO1,
ARL6IP1, EMP1, UAP1, SDC4, RPL23, SMURF2, POTEF, KDM3A, S100A6, RPL4, RTN4, PDIA4, HSPA9, PHLDB2, RBM25, SRRM2, SLC20A1, GPRC5A, RBM39, MT1E, RPS12, SFPQ, VMP1, ZFAND3, NAP1L1,
RPS24, SPAG9, PKM, RPS4X, LDHA, MATR3, TMEM41B, TRIO, TYW1B, TPT1, CALM2, CCT4, CFLAR, TNPO1, POLR2A, PUM1, TSC22D2, IPO7, ASAP1, SEPTIN2, PRRC2C, CXCL8, CELF1, RHOA, KHSRP,
S100A10, BLTP2, RPL7A, LRPPRC, EXT1, OSBPL8, SENP5, USP9X, HMGB2, PGK1, MAPK8, PPP1CC, PPP2R2A, PDIA3, TOP1, DENND5A, RHEB, HIF1A, SLC38A2, HNRNPH1, OGA, SPRY4, PUM2, KLF6, CKAP5

Set: Belinostat_MIA PaCa-2
Belinostat perturbation in MIA PaCa-2 cell line (Tahoe Therapeutics)
